Organism: Homo sapiens
Source: Enrichr library RNAseq Automatic GEO Signatures Human
Set type: genes differentially expressed between conditions of a GEO RNA-seq study

Up-regulated or higher (250):
ACKR3, ACLY, ACTB, ACTN1, ACTN4, ACTR3, ADGRL2, AKAP12, AL109923.1, ALCAM, ANXA1, ANXA5, AP2B1, APP, ARL6IP1, ARMCX2, ARPC2, ATP1A1, ATP6V1A, BASP1, BAZ1B, BTBD9, BTF3, C8orf33, CALD1,
CALM1, CALM2, CALR, CANX, CAP1, CAPN2, CAPZA1, CAST, CCT5, CD44, CD59, CDH2, CENPF, CERS6, CFL1, CHCHD2, CLIC4, COL3A1, COL4A1, COL4A2, COL5A1, CSDE1, CSRP1, CTNNA1, CTNNB1,
CYP51A1, DAP, DDX21, DHCR24, DNAJA1, DPYSL3, DSTN, EDIL3, EEF1A1, EEF1G, EEF2, EHD2, EIF4G2, EIF4H, EIF5A, EMB, ENAH, EPHA7, ETF1, EZR, FASN, FAT1, FBLN1, FBN1, FDFT1,
FERMT2, FKBP4, FLNA, FLNC, FMC1-LUC7L2, FN1, FSCN1, FSTL1, FTH1, FTL, GALNT1, GAPDH, GDI2, GJA1, GNAS, GNG12, GOLGA4, GOLPH3, GSTP1, H1-3, H3-3A, HDLBP, HIF1A, HLA-B, HMGB1,
HMGCR, HMGCS1, HSP90AA1, HSP90AB1, HSP90B1, HSPD1, IDH1, IDI1, IGFBP4, IGFBP7, IL6ST, INA, INSIG1, ITGA4, ITGA6, ITGAV, ITGB1, KCTD12, KDELR2, KIF5B, KIN, KLF13, KRT17, KRT8, LAMA4,
LAMB1, LAMP1, LDHA, LITAF, LPL, LUM, MAMDC2, MAP1B, MAPRE1, MARCKS, MARVELD2, MCAM, MMP2, MORF4L2, MSN, MTRNR2L12, MYH9, MYL12A, MYL6, MYL9, MYO10, NACA, NEFH, NOLC1, NPM1,
NPNT, NPR3, NRAS, NUCKS1, NUCLEOLIN, OAZ1, OXCT1, P3H3, P4HB, PALLD, PALM2AKAP2, PCDHAC2, PEG10, PGAM1, PIEZO2, PLS3, PPIA, PPIB, PPP2CA, PRDX1, PRKAR1A, PRUNE2, PSAP, PSMA7, PTMA,
PTP4A2, PXDN, RAI14, RHOA, ROR2, RPL15, RPL19, RPL24, RPL26, RPL27, RPL30, RPL3P4, RPL6, RPL7, RPS27A, RPS6, RPS6KA2, RTN4, SCARA3, SCD, SDC2, SERBP1, SESN3, SF3B1, SLC2A1,
SLC6A6, SOX9, SPINK6, SPOCK1, SQLE, SRP14, ST13, STOM, STT3B, SUB1, TAGLN2, TARS1, TCP1, TEK, TGFBI, THBS1, TIMP2, TKT, TLN1, TMOD3, TMSB10, TMSB4X, TPM1, TPM2, TPM3,
TPM4, TUB, TUBA1B, TUBB, TXN, TXNDC5, UBB, UBC, UQCRH, VCP, VDAC1, VIM, XRCC5, XRCC6, YBX1, YWHAB, YWHAE, YWHAG, YWHAQ, YWHAZ, ZBTB38, ZFP91, ZFR, ZNF423, ZNF469

Down-regulated or lower (250):
ABCC2, AC007040.11, AC010970.2, AC241585.1, ADAM8, ADAMTS1, ADCY9, ADGRE2, ADGRF3, AFG3L1P, AP004289.1, ARHGAP30, ARID3A, ARID5B, ARRDC1, ARSD, AUP1, AURKAP1, B3GNT7, BEST2, BMP5, BNIP3P25, C11orf71, C19orf48P, CARD9,
CATSPERH, CBS, CCNL1, CDC5L, CDH10, CFAP54, CH17-270A2.2, CHST6, CIMIP2A, CNR2, COX7C, CPA4, CSKMT, CTB-60B18.10, CTC1, CUL9, DBP, DDX39B, DGCR8, DKC1, DMKN, DNAI7, DNAJB12, DNASE1, EIF1AXP1,
EIF4A1, EIF4A2, FAM86HP, FANCA, FASTKD4, FBXL22, FLRT1, FLT1, FSD2, GABRE, GAREM2, GDF7, GDF9, GLRX5, GNG7, GNL3, GPRC5A, GRAMD4P3, GRM6, H1-12P, H1-4, H2AC11, H2AC13, H2AC25, H2AC6,
H2AC8, H2BC4, H2BC9, H3C10, H3C14, H3C15, H3C8, H4C14, H4C16, H4C5, H4C8, HCG4P5, HINT3, HLA-DQA1, HMCN2, HNRNPMP1, HOXA9, HOXB13, HSPA8, IGHVII-30-43, INPP5D, IQCJ-SCHIP1, ITGB1BP2, JAM3, KAT7,
KDM6A, KLLN, KLRC2, KLRC4-KLRK1, KLRK1, LMTK1, LRRC37A, LRRC37A4P, MAP1LC3B, MFSD12, MICA, MOV10, MRPS25, MST1R, MT-ND5, MT-ND6, MTND1P23, NDRG1, NEUROD2, NOP53, NOP56, NOXA1, NPM1P14, NUTM2HP, PDCD11,
PFAS, PHB2, PKD1P5, PLCB2, PMS2P2, POLR2J3, PPM1N, PPP1R10, PRDM12, PRDM15, PRDX3P1, PRDX3P2, PRRG3, PRRT1, PSMD10P1, PTCH2, RABGGTB, RACK1, RANBP1, RBM22P2, RBMX, RGS16, RIMKLB, RMND5B, RP1-34B20.21,
RP1-76C18.1, RP11-101O6.2, RP11-1280N14.3, RP11-217O12.1, RP11-423H2.1, RP11-47I22.4, RP11-480G7.2, RP11-488L18.4, RP11-677M14.6, RP11-763B22.3, RP11-77K12.1, RP13-1032I1.10, RPL10, RPL12P16, RPL13, RPL13A, RPL17, RPL18A, RPL21, RPL22L1, RPL23, RPL23A, RPL27A, RPL3, RPL32,
RPL4, RPL5, RPL7A, RPLP2, RPS11, RPS13, RPS18, RPS2, RPS20, RPS3A, RPS8, RPSA, RYR2, SBK1, SCYL3, SEMA4A, SEMA6D, SEPTIN1, SETD6, SFT2D3, SGK1, SHF, SHISA9, SIAE, SLC12A3,
SLC35E3, SLC4A1, SLC7A6, SMG1P1, SNHG32, SNHG33, SNX31, SPATA17, SPMIP8, SPPL2B, SRP54-AS1, SRSF5, SSBP2, SSR4P1, SULT1B1, SUPT5H, SYT14, TAF1D, TBC1D3I, TBX3, TEKTIP1, TFAP2A, TGFBR3L, TM4SF1, TMC5,
TMEM107, TMEM238, TPRG1, TPT1, TRMT5, TTC19, TTI2, TXNIP, TYSND1, UNC13A, USP8, VGF, VMP1, WDPCP, WDR6, WDR73, YIPF4, ZCWPW1, ZDHHC11, ZDHHC23, ZMYM2, ZNF333, ZNF347, ZNF638, ZNF740

Gene list: Screen Isoginkgetin Blocks Elongation GSE86857 13
Study: GSE86857
